# CRCGN011_HEPG2_24H:I15

Organism: Homo sapiens
Source: Harmonizome dataset Carcinogenome Chemical Perturbation Carcinogenicity Signatures
Set type: small molecule perturbation
Association: gene-small molecule perturbation associations by differential expression of gene following small molecule perturbation
Measurement: gene expression by L1000 assay

4,8-dihydroxy-2-quinolinecarboxylic acid 5.1 um perturbation at 24 h in HEPG2 (Carcinogenome)

Increased expression (76):
- NUDT9 (nudix hydrolase 9)
- CYCS (cytochrome c, somatic)
- UBQLN2 (ubiquilin 2)
- SQOR (sulfide quinone oxidoreductase)
- GNAI1 (G protein subunit alpha i1)
- MEST (mesoderm specific transcript)
- ETS1 (ETS proto-oncogene 1, transcription factor)
- BTK (Bruton tyrosine kinase)
- ABHD6 (abhydrolase domain containing 6, acylglycerol lipase)
- CDPF1 (cysteine rich DPF motif domain containing 1)
- SHB (SH2 domain containing adaptor protein B)
- DYRK3 (dual specificity tyrosine phosphorylation regulated kinase 3)
- UBE2L6 (ubiquitin conjugating enzyme E2 L6)
- FZD1 (frizzled class receptor 1)
- NOSIP (nitric oxide synthase interacting protein)
- NDUFB7 (NADH:ubiquinone oxidoreductase subunit B7)
- DMAP1 (DNA methyltransferase 1 associated protein 1)
- EVI2A (ecotropic viral integration site 2A)
- TRIM13 (tripartite motif containing 13)
- DIPK1A (divergent protein kinase domain 1A)
- SKIC8 (SKI8 subunit of superkiller complex)
- CD180 (CD180 molecule)
- SNCA (synuclein alpha)
- EDN1 (endothelin 1)
- EXOC1 (exocyst complex component 1)
- PLA2G4A (phospholipase A2 group IVA)
- IKZF1 (IKAROS family zinc finger 1)
- SAMSN1 (SAM domain, SH3 domain and nuclear localization signals 1)
- CYTIP (cytohesin 1 interacting protein)
- H2BC12 (H2B clustered histone 12)
- COPS4 (COP9 signalosome subunit 4)
- RAI14 (retinoic acid induced 14)
- CHN1 (chimerin 1)
- SATB1 (SATB homeobox 1)
- ZNF318 (zinc finger protein 318)
- RAB33A (RAB33A, member RAS oncogene family)
- NSDHL (NAD(P) dependent 3-beta-hydroxysteroid dehydrogenase NSDHL)
- MTRF1 (mitochondrial translation release factor 1)
- TREM2 (triggering receptor expressed on myeloid cells 2)
- HEBP1 (heme binding protein 1)
- FSHB (follicle stimulating hormone subunit beta)
- SH3YL1 (SH3 and SYLF domain containing 1)
- CCL2 (C-C motif chemokine ligand 2)
- BDKRB1 (bradykinin receptor B1)
- COL11A1 (collagen type XI alpha 1 chain)
- MRPL34 (mitochondrial ribosomal protein L34)
- TFEC (transcription factor EC)
- TNFSF4 (TNF superfamily member 4)
- CLN3 (CLN3 lysosomal/endosomal transmembrane protein, battenin)
- RFTN1 (raftlin, lipid raft linker 1)
- UTP6 (UTP6 small subunit processome component)
- CUX2 (cut like homeobox 2)
- DOC2A (double C2 domain alpha)
- CBR3 (carbonyl reductase 3)
- NDUFA6 (NADH:ubiquinone oxidoreductase subunit A6)
- GPATCH8 (G-patch domain containing 8)
- ADH5 (alcohol dehydrogenase 5 (class III), chi polypeptide)
- JADE2 (jade family PHD finger 2)
- RLIG1 (RNA 5'-phosphate and 3'-OH ligase 1)
- IRF8 (interferon regulatory factor 8)
- DDX1 (DEAD-box helicase 1)
- DUSP11 (dual specificity phosphatase 11)
- LYSET (lysosomal enzyme trafficking factor)
- KATNBL1 (katanin regulatory subunit B1 like 1)
- PGK1 (phosphoglycerate kinase 1)
- EVI2B (ecotropic viral integration site 2B)
- COPS7A (COP9 signalosome subunit 7A)
- CIAO3 (cytosolic iron-sulfur assembly component 3)
- LRRK1 (leucine rich repeat kinase 1)
- RHOG (ras homolog family member G)
- MAPK7 (mitogen-activated protein kinase 7)
- KCTD13 (potassium channel tetramerization domain containing 13)
- TIMM17B (translocase of inner mitochondrial membrane 17B)
- GAS6 (growth arrest specific 6)
- PRDX4 (peroxiredoxin 4)
- ITGAE (integrin subunit alpha E)

Decreased expression (91):
- ST6GALNAC2 (ST6 N-acetylgalactosaminide alpha-2,6-sialyltransferase 2)
- CHMP4B (charged multivesicular body protein 4B)
- GNAS (GNAS complex locus)
- GDF15 (growth differentiation factor 15)
- TM9SF3 (transmembrane 9 superfamily member 3)
- TSPAN4 (tetraspanin 4)
- ZW10 (zw10 kinetochore protein)
- CD320 (CD320 molecule)
- PCNA (proliferating cell nuclear antigen)
- CASP7 (caspase 7)
- TUBB6 (tubulin beta 6 class V)
- TLCD3A (TLC domain containing 3A)
- TRIB3 (tribbles pseudokinase 3)
- SLC25A13 (solute carrier family 25 member 13)
- YTHDF1 (YTH N6-methyladenosine RNA binding protein F1)
- SUPV3L1 (Suv3 like RNA helicase)
- ACAA1 (acetyl-CoA acyltransferase 1)
- DHRS7 (dehydrogenase/reductase 7)
- CLTC (clathrin heavy chain)
- FABP5 (fatty acid binding protein 5)
- ZMIZ1 (zinc finger MIZ-type containing 1)
- SYNM (synemin)
- PLEKHA4 (pleckstrin homology domain containing A4)
- RBM15B (RNA binding motif protein 15B)
- PLEKHJ1 (pleckstrin homology domain containing J1)
- AARS1 (alanyl-tRNA synthetase 1)
- BDH1 (3-hydroxybutyrate dehydrogenase 1)
- PABPC3 (poly(A) binding protein cytoplasmic 3)
- RLIM (ring finger protein, LIM domain interacting)
- KCTD14 (potassium channel tetramerization domain containing 14)
- P3H4 (prolyl 3-hydroxylase family member 4 (inactive))
- REEP5 (receptor accessory protein 5)
- NRSN2 (neurensin 2)
- P4HA2 (prolyl 4-hydroxylase subunit alpha 2)
- CYP27A1 (cytochrome P450 family 27 subfamily A member 1)
- EDEM1 (ER degradation enhancing alpha-mannosidase like protein 1)
- CDH2 (cadherin 2)
- SSUH2 (ssu-2 homolog)
- AP1G1 (adaptor related protein complex 1 subunit gamma 1)
- TUBB2B (tubulin beta 2B class IIb)
- MIA (MIA SH3 domain containing)
- SOX12 (SRY-box transcription factor 12)
- HELZ (helicase with zinc finger)
- DSG2 (desmoglein 2)
- DDX42 (DEAD-box helicase 42)
- MACROH2A2 (macroH2A.2 histone)
- PROS1 (protein S)
- GTF2IRD1 (GTF2I repeat domain containing 1)
- MXRA7 (matrix remodeling associated 7)
- B3GAT3 (beta-1,3-glucuronyltransferase 3)
- TAC1 (tachykinin precursor 1)
- SCTR (secretin receptor)
- HNRNPM (heterogeneous nuclear ribonucleoprotein M)
- CD151 (CD151 molecule (Raph blood group))
- HOXC11 (homeobox C11)
- ATG9A (autophagy related 9A)
- HOXC13 (homeobox C13)
- DAG1 (dystroglycan 1)
- MAPK13 (mitogen-activated protein kinase 13)
- ANGPTL7 (angiopoietin like 7)
- HOXC10 (homeobox C10)
- NTM (neurotrimin)
- ADAMTSL3 (ADAMTS like 3)
- SAFB (scaffold attachment factor B)
- KIF11 (kinesin family member 11)
- SERPINA5 (serpin family A member 5)
- COL9A3 (collagen type IX alpha 3 chain)
- BPHL (biphenyl hydrolase like)
- KDM3B (lysine demethylase 3B)
- NOLC1 (nucleolar and coiled-body phosphoprotein 1)
- HDAC1 (histone deacetylase 1)
- SLC35F2 (solute carrier family 35 member F2)
- FOS (Fos proto-oncogene, AP-1 transcription factor subunit)
- SV2C (synaptic vesicle glycoprotein 2C)
- PPP6R1 (protein phosphatase 6 regulatory subunit 1)
- FKBP10 (FKBP prolyl isomerase 10)
- GAA (alpha glucosidase)
- DHX57 (DExH-box helicase 57)
- DDRGK1 (DDRGK domain containing 1)
- PHKB (phosphorylase kinase regulatory subunit beta)
- PPP1R9A (protein phosphatase 1 regulatory subunit 9A)
- COCH (cochlin)
- CWF19L1 (CWF19 like cell cycle control factor 1)
- WDR7 (WD repeat domain 7)
- EPHA2 (EPH receptor A2)
- NLRP4 (NLR family pyrin domain containing 4)
- ARHGAP19 (Rho GTPase activating protein 19)
- MINDY1 (MINDY lysine 48 deubiquitinase 1)
- TDG (thymine DNA glycosylase)
- CBFB (core-binding factor subunit beta)
- OXA1L (OXA1L mitochondrial inner membrane insertase)
